Organism: Homo sapiens
Source: Enrichr library LINCS L1000 Chem Pert
Set type: genes differentially expressed after treatment with a drug or compound
Resource: https://clue.io/

Up-regulated or higher (98):
- WNT7A (Wnt family member 7A)
- ITGB3 (integrin subunit beta 3)
- BTBD2 (BTB domain containing 2)
- ABCB6 (ATP binding cassette subfamily B member 6 (LAN blood group))
- CRH (corticotropin releasing hormone)
- APOBEC3B (apolipoprotein B mRNA editing enzyme catalytic subunit 3B)
- ABHD2 (abhydrolase domain containing 2, acylglycerol lipase)
- KCNK5 (potassium two pore domain channel subfamily K member 5)
- INF2 (inverted formin 2)
- BRCA2 (BRCA2 DNA repair associated)
- HSPA1L (heat shock protein family A (Hsp70) member 1 like)
- ZWINT (ZW10 interacting kinetochore protein)
- DST (dystonin)
- TRIM13 (tripartite motif containing 13)
- ADRA2B (adrenoceptor alpha 2B)
- AGER (advanced glycosylation end-product specific receptor)
- BTF3P11 (basic transcription factor 3 pseudogene 11)
- FAM234B (family with sequence similarity 234 member B)
- CAPRIN1 (cell cycle associated protein 1)
- CFH (complement factor H)
- WSB2 (WD repeat and SOCS box containing 2)
- FRS2 (fibroblast growth factor receptor substrate 2)
- CAPN10 (calpain 10)
- ADCY9 (adenylate cyclase 9)
- DAPK1 (death associated protein kinase 1)
- RAD50 (RAD50 double strand break repair protein)
- CD80 (CD80 molecule)
- ACOX1 (acyl-CoA oxidase 1)
- CYP1A2 (cytochrome P450 family 1 subfamily A member 2)
- PMPCA (peptidase, mitochondrial processing subunit alpha)
- PGM1 (phosphoglucomutase 1)
- PGAM1 (phosphoglycerate mutase 1)
- SYNGR3 (synaptogyrin 3)
- PKLR (pyruvate kinase L/R)
- RACGAP1 (Rac GTPase activating protein 1)
- BCL6 (BCL6 transcription repressor)
- NSG2 (neuronal vesicle trafficking associated 2)
- EDA (ectodysplasin A)
- SPATA6 (spermatogenesis associated 6)
- ASGR2 (asialoglycoprotein receptor 2)
- FBXO24 (F-box protein 24)
- ADCYAP1 (adenylate cyclase activating polypeptide 1)
- INTS9 (integrator complex subunit 9)
- DNAJA2 (DnaJ heat shock protein family (Hsp40) member A2)
- APEH (acylaminoacyl-peptide hydrolase)
- AOX1 (aldehyde oxidase 1)
- PSMF1 (proteasome inhibitor subunit 1)
- NPHP4 (nephrocystin 4)
- APOBEC3A (apolipoprotein B mRNA editing enzyme catalytic subunit 3A)
- NPY (neuropeptide Y)
- DPT (dermatopontin)
- TAF1D (TATA-box binding protein associated factor, RNA polymerase I subunit D)
- DNMT1 (DNA methyltransferase 1)
- PMP22 (peripheral myelin protein 22)
- C6orf120 (chromosome 6 open reading frame 120)
- EPS8 (EGFR pathway substrate 8, signaling adaptor)
- IGHM (immunoglobulin heavy constant mu)
- BMAL1 (basic helix-loop-helix ARNT like 1)
- SOX11 (SRY-box transcription factor 11)
- ADRA2A (adrenoceptor alpha 2A)
- CRBN (cereblon)
- DTL (denticleless E3 ubiquitin protein ligase adapter)
- TCTA (T cell leukemia translocation altered)
- TCP10L3 (t-complex 10 like 3 (pseudogene))
- LGI1 (leucine rich glioma inactivated 1)
- SCCPDH (saccharopine dehydrogenase (putative))
- HECA (HECA ribonucleoprotein granule regulator)
- LAP3 (leucine aminopeptidase 3)
- TBC1D1 (TBC1 domain family member 1)
- CLASP2 (cytoplasmic linker associated protein 2)
- FBXO7 (F-box protein 7)
- IFNGR1 (interferon gamma receptor 1)
- AGFG2 (ArfGAP with FG repeats 2)
- NSDHL (NAD(P) dependent 3-beta-hydroxysteroid dehydrogenase NSDHL)
- ATP2B3 (ATPase plasma membrane Ca2+ transporting 3)
- POLR2I (RNA polymerase II subunit I)
- LST1 (leukocyte specific transcript 1)
- ATP6V0E1 (ATPase H+ transporting V0 subunit e1)
- PNP (purine nucleoside phosphorylase)
- ASH1L (ASH1 like histone lysine methyltransferase)
- LMO4 (LIM domain only 4)
- TXNRD1 (thioredoxin reductase 1)
- MS4A4A (membrane spanning 4-domains A4A)
- WIPF2 (WAS/WASL interacting protein family member 2)
- HNRNPD (heterogeneous nuclear ribonucleoprotein D)
- TGFBR2 (transforming growth factor beta receptor 2)
- ELP4 (elongator acetyltransferase complex subunit 4)
- PKP3 (plakophilin 3)
- SPICE1 (spindle and centriole associated protein 1)
- CYTH1 (cytohesin 1)
- EIF3A (eukaryotic translation initiation factor 3 subunit A)
- DPM2 (dolichyl-phosphate mannosyltransferase subunit 2, regulatory)
- ST3GAL6 (ST3 beta-galactoside alpha-2,3-sialyltransferase 6)
- ADARB2 (adenosine deaminase RNA specific B2 (inactive))
- NPBWR2 (neuropeptides B and W receptor 2)
- ACAA2 (acetyl-CoA acyltransferase 2)
- PTK2B (protein tyrosine kinase 2 beta)
- RPL18 (ribosomal protein L18)

Down-regulated or lower (160):
ABCA5 ABCA6 ABHD6 ACOT13 ACTB ADAM17 ADCK2 ADCY1 ADCY2 ADGRA2 AKR1C1 ALOX12 ALOX12B ALX3 ANKRA2 ANKRD36BP2 ANXA5 APAF1 API5 APP AQP1 ARHGAP33 ARHGAP35 ARL1 ARL2BP
ARL3 ARMC9 ASB1 ASS1 ATP5F1D ATP6V1D ATXN7L1 BABAM2 BAHCC1 BCAT1 BCL2L1 BCLAF1 BIN1 BTC C10orf95 CA14 CADM4 CALR CAPNS1 CARMIL1 CCDC33 CCDC40 CCL18 CD47 CDCP1
CDKL5 CES3 CFLAR CIAO3 CLDN7 CNOT4 COCH COL10A1 COL5A1 COMT COPE CPNE6 CPS1 CPS1-IT1 CRB1 CRK CYP2D6 DAPK3 DAXX DCAKD DCP1A DDIT4 DEGS1 DICER1 DKK3
DPT DSCC1 DUSP3 EED EGFR EIF4EBP1 ELMO1 EPB41L1 ERI2 ESS2 ETS2 EXT2 FAM215A FGFR2 FLAD1 FLJ11292 FOLH1 FUBP1 FXYD3 GABRA4 GABRA5 GDF2 GFER GFI1B GIP
GMIP GNPDA1 GOLGB1 GPX7 GUCY1A2 GYPB H3C11 HCG4 HES1 HFE HNRNPL HOXC4 HROB IDH2 IKBKE IL1B INHBE KHDC4 KIFBP KXD1 LAGE3 LMF2 MICALL1 MVB12B NENF
NPFF NQO1 PCMT1 PIGB POP4 PPP1R13B PSME2 PTGDR2 PTPRC PUF60 PXN RAB31 REX1BD RNF128 RPL39L RPN1 SACK1E SATB1 SH3BP5 SLC25A16 SLC37A4 SOX4 STAT5B TCERG1 TFAP2A
TGFBR2 TIMM17B TNIP1 TRAM2 TSPAN3 XBP1 ZNF862 ZSCAN12 ZSCAN16 ZYX

Gene set: CPC004 HCC515 24H-sirolimus-10.0
